Organism: Homo sapiens
Source: Harmonizome dataset LINCS L1000 CMAP Chemical Perturbation Consensus Signatures
Set type: small molecule perturbation
Association: gene-small molecule associations by differential expression of gene following small molecule perturbation
Measurement: gene expression by L1000 assay

Increased expression (107):
KIT NSDHL MT2A SLC35G2 GLB1 KIF26B INSIG1 SSTR4 INPP5J CA5B DBH SOHLH2 ANKZF1 HOOK2 SIGLEC15 CYSLTR2 OCEL1 KIF3C EGR1 SNAP91 GRIA3 STAP2 RNF185 LPIN1 PAN2
REM1 ALS2CL APOA4 SV2B AKAP6 MAP4K1 KIR3DL1 MT1X TRIM32 IDI1 CNTNAP2 LINC00652 ISL1 LHX6 TAC3 CLDN15 PTGER1 SQLE NOL4 DHCR7 PAK6 DCTN2 FAM66D CETN1 HHIPL2
GPR22 PRDM2 RPL21 PCLO KIR2DL1 FAM32A CLCN6 JAM2 CD70 CADPS AACS HLA-DMA HOXC5 RNF122 CAMK2B HAND1 ZP2 TIMP1 SPINT3 KCNE2 TCP10L NR2F6 MSMO1 ACSF2 PHOX2B
PDIA2 MT1H HNF4A RAB17 NOS1AP FDFT1 ALDOC EPB41L5 GAGE1 NPC1L1 LINC00623 MDH2 PLCB4 ABCC8 MYO1A DUSP3 HMGCS1 PGAM1 FBXO46 LSS SIRT4 KIR2DS4 CYP51A1 RBM19 ZNF816
CACNA1A FGF4 AIP TFAP2B SINHCAF ACBD4 GSPT2

Decreased expression (58):
- MRPS16 (mitochondrial ribosomal protein S16)
- ZDHHC6 (zDHHC palmitoyltransferase 6)
- GK3 (glycerol kinase 3)
- NNT (nicotinamide nucleotide transhydrogenase)
- DCAF10 (DDB1 and CUL4 associated factor 10)
- DDX50 (DExD-box helicase 50)
- HSD17B8 (hydroxysteroid 17-beta dehydrogenase 8)
- CRK (CRK proto-oncogene, adaptor protein)
- EIF2B3 (eukaryotic translation initiation factor 2B subunit gamma)
- DCAF7 (DDB1 and CUL4 associated factor 7)
- KIF15 (kinesin family member 15)
- NFKB2 (nuclear factor kappa B subunit 2)
- METTL13 (methyltransferase 13, eEF1A N-terminus and K55)
- ZEB1 (zinc finger E-box binding homeobox 1)
- HAX1 (HCLS1 associated protein X-1)
- DNAJC9 (DnaJ heat shock protein family (Hsp40) member C9)
- BCL2 (BCL2 apoptosis regulator)
- IL6R (interleukin 6 receptor)
- RSL1D1 (ribosomal L1 domain containing 1)
- SLC47A1 (solute carrier family 47 member 1)
- FIRRM (FIGNL1 interacting regulator of recombination and mitosis)
- MTRR (5-methyltetrahydrofolate-homocysteine methyltransferase reductase)
- ISG20L2 (interferon stimulated exonuclease gene 20 like 2)
- PAFAH2 (platelet activating factor acetylhydrolase 2)
- MICU1 (mitochondrial calcium uptake 1)
- SLC22A11 (solute carrier family 22 member 11)
- KIF14 (kinesin family member 14)
- GNPAT (glyceronephosphate O-acyltransferase)
- IGLL1 (immunoglobulin lambda like polypeptide 1)
- UROD (uroporphyrinogen decarboxylase)
- AMZ2 (archaelysin family metallopeptidase 2)
- NOL11 (nucleolar protein 11)
- RPRD2 (regulation of nuclear pre-mRNA domain containing 2)
- UROS (uroporphyrinogen III synthase)
- TTC17 (tetratricopeptide repeat domain 17)
- IVNS1ABP (influenza virus NS1A binding protein)
- SLF2 (SMC5/6 complex localization factor 2)
- NQO2 (N-ribosyldihydronicotinamide:quinone dehydrogenase 2)
- MSH3 (mutS homolog 3)
- STAT3 (signal transducer and activator of transcription 3)
- PARP11 (poly(ADP-ribose) polymerase family member 11)
- GATB (glutamyl-tRNA amidotransferase subunit B)
- ROCK2 (Rho associated coiled-coil containing protein kinase 2)
- MIS18A (MIS18 kinetochore protein A)
- DPP4 (dipeptidyl peptidase 4)
- FAM149B1 (family with sequence similarity 149 member B1)
- SOWAHC (sosondowah ankyrin repeat domain family member C)
- ASPM (assembly factor for spindle microtubules)
- GLI2 (GLI family zinc finger 2)
- CHUK (component of inhibitor of nuclear factor kappa B kinase complex)
- HAUS4 (HAUS augmin like complex subunit 4)
- KCNH2 (potassium voltage-gated channel subfamily H member 2)
- PLA2G12A (phospholipase A2 group XIIA)
- EIF3I (eukaryotic translation initiation factor 3 subunit I)
- BHMT2 (betaine--homocysteine S-methyltransferase 2)
- TRAF5 (TNF receptor associated factor 5)
- CASP5 (caspase 5)
- RPS6KA3 (ribosomal protein S6 kinase A3)

Gene list: BRD-K29794647
